# RNF138

Organism: Homo sapiens
Source: CM4AI KOLF21J CRISPRi Gene Perturbation Atlas, Harmonizome

Up-regulated genes (316):
A1CF, ACP4, ACSL5, AGBL4, AHSG, AKR7A3, ALPG, ANGPTL6, ANO3, AQP6, ARHGAP20, ARMC12, ARMC2, ASB14, ASCL5, ATP13A4, ATP7B, AVPR1A, B2M, B3GNT3, BBS5, BCL6, BEST4, BMERB1, BNIP5,
BSND, BTC, C1orf35, C1QBP, C22orf42, C3orf22, C4BPB, C6orf141, CABCOCO1, CAMK2N1, CASQ1, CCDC169, CCL2, CCNA1, CD28, CD79A, CD86, CD8B, CDC6, CDH19, CDK7, CDKL5, CFAP36, CFAP45, CHI3L1,
CIMIP2C, CLDN23, CLEC2B, CLEC4C, CLIC6, CNR2, CNTFR, COL20A1, CPO, CRB1, CREG2, CRYBB2, CRYBB3, CSF2RB, CTAGE1, CYP26A1, CYP27A1, CYP2A6, CYP2C19, CYP3A43, DBNDD2, DCDC1, DDO, DENND2D, DEPDC5,
DHH, DLK2, DNAH8, DYTN, ELL2, ELOVL3, EPHA10, EPS8L1, ERICH6B, EXD1, EXO5, FAM167B, FAM181B, FAM209A, FAM209B, FAM240A, FAM25C, FAM9B, FAU, FBXO47, FCER2, FCMR, FCRLB, FGD1, FGR,
FOLH1, FRMPD1, FXYD3, GAA, GABRR2, GAD1, GAGE10, GALNT9, GATA2, GBA3, GCSAM, GDPGP1, GIMAP4, GNA15, GNAT2, GPR21, GPRC5D, GRAP, H3-3A, H3-3B, HEY1, HSD3B7, HSH2D, HTR1E, IFNK,
IGIP, IL16, IL18R1, IL2RA, IL31RA, IMP3, IRAG2, ISLR2, ITGA10, ITPR1, KCNJ8, KIF19, KIF22, KLC3, KLF1, KLF4, KLHL18, KLHL31, KLHL5, KLHL6, KLK4, KRT12, LAIR1, LAMB4, LAMP5,
LAPTM4A, LHFPL6, LIN9, LIPC, LOC124900192, LONP1, LORICRIN, LPAR5, LRCH4, LRG1, LRRC19, LRRTM2, LSM3, LYL1, MAS1, MECOM, MED17, MEIOSIN, METTL14, MINDY4B, MLC1, MOV10L1, MRPS12, MS4A18, MTMR11,
MTMR14, MUC20, MYBBP1A, MYG1, MYH13, NAA11, NAPSA, NCF1, NDUFC2, NFE2, NFIA, NHLH1, NHLRC3, NIM1K, NKD2, NLRP1, NLRP5, NR5A1, NUGGC, NXPE4, OIT3, OLFML2A, OOSP1, OPN4, OR13A1,
OR14A2, OR1R1, OR8D4, OR9Q1, OSTC, OXA1L, PADI2, PADI3, PARVG, PCDH17, PCDH8, PCDHA5, PCDHGB1, PCDHGB2, PDE10A, PDYN, PGR, PLA2G5, PLB1, POLR1G, POTEJ, POU3F2, POU4F1, PPCS, PPIL4,
PPP1R12C, PPP1R3E, PPP2CB, PRDM6, PRR19, PSMB6, PTGS1, PTH1R, PTK6, PVALEF, PXT1, RAB36, RAB3D, RARG, RBMXL1, RDH12, RECQL, RGL2, RLIG1, RNASE6, ROS1, RPL18, RPS2, RPS25, RSAD2,
RSPH10B, RTBDN, RTL5, SACM1L, SAMD15, SAP30, SCRT2, SECTM1, SEM1, SEMA3B, SGPP2, SHMT2, SLC11A1, SLC22A24, SLC22A6, SLC25A41, SLC38A5, SLC46A3, SLC5A7, SLC9A2, SMCP, SMIM32, SMTNL1, SOWAHB, SOX1,
SOX30, SRSF10, SSTR5, ST6GALNAC2, SULT2A1, TAL2, TBC1D28, TBCA, TCHH, TEX48, THAP4, TIGAR, TKTL1, TMEM119, TMEM176A, TMEM276-ZFTRAF1, TMEM80, TMEM91, TMIE, TNFSF13B, TNFSF4, TNS4, TOMM7, TP63, TPTE2,
TRADD, TRIM77, TRPM2, TSLP, TSSK4, TTC9B, TUBA1B, UBXN2B, USH1G, UTS2R, VDAC2, WNK4, YY2, ZNF566, ZNF804A, ZNF98
